Pramoxine-526 mg/kg in Corn Oil-Rat-Heart-3d
Rattus norvegicus, Enrichr library DrugMatrix

Set type: genes differentially expressed in rat or human cells and tissues after a compound
Resource: https://ntp.niehs.nih.gov/drugmatrix/

Up-regulated or higher (352):
Abra Acaa2 Acadl Acta1 Actl6a Actn2 Adam15 Adamts9 Adprhl1 Auh Agrn Ak3 Akr1a1 Akt1 Alpk3 Anp32a Anp32e Anxa1 Anxa5 Arap1 Arhgap27 Arhgap44 Arid2 Arl6ip5 Arl8b
Arrb2 Arrdc2 Asb8 Asxl1 Atf3 Atp1b1 Atp5f1d Atp5mc1 Atp5mc2 Atp5mc3 Babam1 Babam2 Baiap2 Banf1 Bckdhb Bola3 Bsg Bzw2 C1qa C1qb C1qbp C1qc Capg Casq1 Casq2
Cav1 Cavin2 Cavin3 Cblb Ccl2 Ccng1 Cd74 Cdc42ep4 Cdh13 Cdk19 Cdkn1a Cebpd Chchd4 Cidea Cisd1 Clic2 Clns1a Clu Cnppd1 Col4a1 Cops4 Cops9 Coq5 Cox5a Cox6a2
Cox7b Cox8b Cpt1b Cpt2 Cryab Cs Csrp3 Cstb Ctla2a Ctsl Cyb561 Cycs Cyp4b1 Dab2ip Dapk1 Ddx24 Degs1 Dgat2 Dhrs11 Dhrs7c Diaph1 Dnajc15 Dnpep Dot1l Dpp7
Ece1 Ehd2 Eif4a1 Eif4ebp1 Eif5 Emc10 Emc2 Emc3 Enc1 Entrep1 Eps8 Esam Esd F3 Fabp4 Fam107a Fam98a Fgl2 Fhl1 Fkbp5 Fmc1 Folr1 Gadd45a Gda Gfpt2
Glod5 Glul Gmfg Gpcpd1 Gpihbp1 Hacd1 Hcfc1r1 Hip1 Hmga2 Hmox1 Hopx Hp Hprt1 Hrg Hspb7 Hspb8 Hspe1 Htra3 Id1 Ifngr1 Immt Inha Inpp5a Ints14 Iqsec2
Itga7 Itgb1bp2 Itpa Ivns1abp Kgd4 Klf9 Pnp Lamp1 Ldb3 Ldha Ldhal1 Lgals3 Lgals3bp Lmcd1 Lmod2 Lrp1 Lsm5 Lypla2 Lyve1 Macrod1 Med1 Mfap5 Mgp Micos10 Mif
Mknk1 Mlip Mrpl15 Mrpl16 Mrpl17 Mrpl28 Mrpl43 Mrps12 Mrps16 Mrps18b Mrps7 Msrb1 Mxd4 Mybpc3 Mylk3 Mypn Ndufa3 Ndufa5 Ndufaf8 Ndufb10 Ndufb11 Ndufb8 Ndufs7 Nlgn2 Nme2
Nptn Nt5e Oas1k Oxa1l Pacc1 Park7 Pcca Pcolce Pdk4 Pdlim1 Pdlim3 Pdlim5 Pdp1 Per1 Pfdn1 Pgk1 Phb2 Phpt1 Pitpnb Pkp2 Plat Plcd1 Plec Pnpla2 Pola2
Polr2f Popdc2 Ppif Ppp1cb Ppp1r18 Ppp1r3c Prdx2 Prr13 Prxl2b Psma4 Psma5 Psmb3 Psmb7 Psmc2 Psmc4 Psmd2 Psmd3 Psmd6 Ptp4a3 Pts Pyroxd2 Ramp2 Rapgef5 Rbis Rbpms
Resf1 Retsat Rexo2 RGD1561181 Rhoa Rhoc Rhog Rnf10 Rpl10 Rpl10a Rpl12 Rpl23 Rpl32 Rpl39 Rps10 Rps11 Rps15 Rps19 Rps3a Rpsa Rraga Rtl8a Rtn1 Rtn4 S100a9
Samm50 Scn4a Selenow Sema6b Serping1 Sertad1 Sesn1 Sf3b2 Sh3bgr Sh3bgrl3 Slc16a1 Slc25a3 Slc7a6 Smim7 Smtn Snw1 Son Sorbs1 Xdh Sparc Sparcl1 Spink8 Spsb1 Sptbn1 Srrm2
Ssr2 St3gal5 Stat3 Stmn1 Sugp2 Sult1a1 Tacr1 Tagln2 Tcf4 Tcp1 Tcp11l2 Tfam Tfrc Tgm2 Timm10 Timm13 Timp4 Tln1 Tmed9 Tmem14c Tmem252 Tnfrsf12a Tnni3 Tnrc6a Tns1
Tomm22 Trim63 Trir Tsc22d1 Tsc22d4 Tspan3 Ttc1 Tubb4b Tyrobp Ube2e2 Ubl3 Ucp2 Uqcc2 Urod Use1 Usp2 Vdac2 Vps25 Wbp1l Wdr12 Wdr83os Wsb2 Xirp1 Ybx3 Ythdf3
Zdhhc4 Zmat2

Down-regulated or lower (248):
Acadm Acads Acat1 Ackr3 Acox1 Acsl1 Acsl3 Acss2 Adam10 Agl Aldh6a1 Amfr Anapc5 Ankrd10 Apln Apoa1 Apoe Apoo Araf Arhgap21 Atad1 Atp5f1a Atp5f1c Atp6v1c1 Atp6v1f
Bag3 Bmal1 Bri3 Btbd1 Btg2 C17h6orf62-ps1 Calm3 Canx Cavin1 Ccdc47 Ccni Ccnt2 Cd1d1 Cd36 Cd63 Cdc42 Cdc50a Cdc5l Chchd3 Chpt1 Chrna1 Chst10 Chtopl1 Ckm Clpx
Coa5 Coq10a Cox14 Crat Csrp1 Cul3 Cx3cl1 Cxxc5 Dars1 Dcn Ddx6 Dhrs1 Dlg1 Dnaaf9 Dnaja2 Doc2g Dsp Dusp7 Echs1 Egln1 Egln3 Eif5b-ps1 Etfb Ets1 Ezr
Fabp1 Fbxw5 Fhl2 Fos Fth1 Fyttd1 G0s2 Gabarap Galnt2 Gdi2 Gja1 Gpc1 Gpx3 Grpel1 Gstp1 Gypc Hadh Hadhb Hibadh Higd2a Hmgb1 Hnrnpf Hnrnpk Hsf1 Hspa5
Hspa8 Ibsp Igfbp5 Il6st Irf1 Isg20l1 Ivd Kcna2 Kcnt1 Klf4 Klhl7 Kmt2b Kti12 Lamtor1 Lamtor2 Laptm4b Ldaf1 Lix1l LOC685548 LOC690109 Lrrc4b Maf1 Mag Manf Map2k1
Mavs Mcrip2 Mdh2 Mef2a Mfn2 Miga2 Mpc1 Msh2 Msmo1 Mtm1 Mtmr6 Myadm Ndrg4 Ndufs2 Ndufs6 Ndufv2 Nfib Nnt Npm1 Obscn Otud4 Pacsin2 Palm2akap2 Paqr6 Pccb
Pcmtd2 Pdgfa Pdk1 Pdk2 Pdrg1 Pecr Perp Pgam1 Pgap6 Phlda1 Plaat3 Plk2 Pln Plpp3 Pls3 Pnrc1 Pole4 Ppm1b Ppp1cc Ppp1r9b Prkar1a Prph Psmd11 Tep1 Ptgr2
Qki Rab21 Rbm39 Rcan2 Rere Rev3l Rnpep Rpl6 Rps20 Rps8 Rrad Rrp7a RT1-Da Rufy1 Rxrg Scn7a Sdcbp Sdhd Sec11c Sec31a Selenop Sert1 Slain2 Slc25a20 Slc25a4
Slc2a4 Slc38a2 Sln Smad5 Sod2 Src Stard7 Sulf2 Sypl1 Tagln Tle5 Tln2 Tmed2 Tmem38a Tmem65 Tmem82 Tmod3 Tmpo Tmt1a Tpm1 Tprg1l Tpt1 Trim72 Tuba1b Tubb5
Txlnb Txnip Ube2b Ube2g1 Ube2g2 Ubqln1 Ugp2 Unc5a Uqcrc2 Uqcrh Usf2 Vdac3 Vegfa Vegfb Yaf2 Ybx1 Ypel3 Ywhag Ywhah Zbtb7a Zeb1 Zfp36l1 Zfx
